Gene set: tanespimycin-5585
Species: Homo sapiens
Database: Harmonizome dataset CMAP Signatures of Differentially Expressed Genes for Small Molecules
Set type: small molecule perturbation
Association: gene-small molecule associations by differential expression of gene following small molecule perturbation
Measurement: gene expression by microarray

Increased expression (98):
ADAMTS12, ADCY7, AIM2, ALX4, BAG2, BIN1, BST2, C1orf54, CCDC81, CCNG2, CD200, CHORDC1, COL1A1, CSRP2, CST4, DBF4B, DDIT4, DGCR5, DNAJA1, DNAJB1, DNAJB4, DNAJB5, DOCK10, DST, DUX1,
EGF, ERO1B, FGFBP1, FH, FUT6, GEM, GK2, GLRX, GLYR1, GPR27, GRB10, HIPK2, HSP90B1, HSPA1A, HSPA4L, HSPA6, HSPH1, HTR1D, ICA1, IFI6, IFT27, JAK3, KRT16, LIMD1, MAP1B,
MLLT11, MXD4, NAP1L2, NFATC1, OLFM1, P4HA2, PGF, PIGR, POPDC3, PPID, PRSS16, RBM5, RFPL2, RGS2, RNASE4, RUSC2, SEC24D, SEL1L, SERPINH1, SH3BGR, SLC5A3, SLC7A11, SPTBN1, ST3GAL5, ST6GAL1,
SYNDIG1, SYNRG, TADA3, TENT5C, TES, TNFSF9, TPMT, TRIL, TRIM21, TRPM8, TSPAN7, ULBP2, UNKL, WSCD1, YY2, ZEB1, ZFP64, ZFYVE9, ZNF10, ZNF165, ZNF222, ZNF227, ZNF235

Decreased expression (100):
P2RY2, MMP9, ESRP2, ALDH1A3, CYP2J2, GPR19, MYC, SYTL2, SUSD4, CENPQ, USB1, RRS1, PRSS8, NBEAL2, WRAP73, OGDH, RGS16, PIGZ, SIGLEC15, APOD, JUN, EGR3, NALF2, OLFML2A, RRAGC,
MED15, EXD3, CORO2A, KIAA0319L, SHROOM2, CYP26A1, OTUB2, UBIAD1, IL4R, TWNK, FSTL3, TRPV1, PUS1, CHST11, H4C4, PPM1F, INF2, FUT1, MICALL2, CFAP44, SNAPC4, C5AR2, BAHCC1, CYP1A1, CAMTA1,
RBM38, PMS1, SCO2, ASTE1, KLF7, ZNF862, RHBDF2, ARHGEF16, RBM14, IER2, ACKR3, ARHGEF17, ALPK1, ULK1, SMAD7, CEBPA, MTCL1, XRCC3, RIBC2, FZD4, CNNM1, ZNF573, BCL9, ZNF324, CLDN9,
SNAPC2, METTL4, C1orf35, PTPRE, ID1, PAQR6, NFKBIA, ANKRD36B, PRKCD, CBX7, TCHH, ATP13A2, ISYNA1, LRFN4, PELI1, RBM15B, CHAC1, FAM30A, BIK, DENND4B, KLF10, CD82, FAM120C, MID1IP1, SH3GL1
